# HSPB8

Organism: Homo sapiens
Source: Harmonizome dataset LINCS L1000 CMAP CRISPR Knockout Consensus Signatures
Set type: gene perturbation
Association: gene-gene associations by differential expression of gene A following perturbation of gene B
Measurement: gene expression by L1000 assay

heat shock 22kDa protein 8. The protein encoded by this gene belongs to the superfamily of small heat-shock proteins containing a conservative alpha-crystallin domain at the C-terminal part of the molecule. The expression of this gene in induced by estrogen in estrogen receptor-positive breast cancer cells, and this protein also functions as a chaperone in association with Bag3, a stimulator of macroautophagy. Thus, this gene appears to be involved in regulation of cell proliferation, apoptosis, and carcinogenesis, and mutations in this gene have been associated with different neuromuscular diseases, including Charcot-Marie-Tooth disease. [provided by RefSeq, Jul 2008] (NCBI Entrez Gene Database, 26353)

Increased expression (249):
COG7 CASP2 GNAS CCNE2 BCAT1 IFI44L IFI44 PLAT NPIPB3 LCP1 CADM1 LPAR6 DHRS2 HS2ST1 F3 TPBG S100B XPO7 TAF9B PEG10 SPRED2 HEY1 CHN1 GPM6B CX3CL1
DLK1 RCAN1 TACSTD2 GOLGA8A STC1 COL15A1 GAP43 SERPINA1 B3GALNT1 IGFBP5 YWHAZ LYZ CDC42SE1 THBD GNA13 EXOC5 UCP2 BAMBI EIF2S3 ATAD2 PLCB1 MX2 ITM2A MAGEA3 SDC2
A2M MUC16 DAXX ARHGEF6 EBAG9 MAB21L2 NMD3 TRPS1 WT1 RALB IFIT1 SLC35G2 PTH2R PEG3 SELENOP ASAP1 SERPINA5 IL6ST FABP5 SGCE TOX TNC BTG3 UQCRC2 IFI27
DAZAP2 LMO2 IFI6 ADAT1 PTDSS1 OLFM1 SCAMP1 PLPPR4 RNF167 CXCL8 F8 ST3GAL6 TFPI2 CHGB TOMM20 FZD6 CRABP2 CP CFLAR MRPS16 RNASET2 SMYD2 EIF5 UBR5 DCBLD2
IL17RB RFC5 PELI2 SSR3 TSPAN31 UBE2E3 CANX CPE ASS1 ZNF652 FCGBP CNTN1 ZIC1 DDX11 OAS2 TENT5A TSPAN7 GUSBP3 PODXL S100A2 NUDT21 PEX2 CCL14 SSBP2 ID3
ZNF706 RGCC FZD3 CYP1A1 ST6GAL1 GPC3 ARHGDIB SCD5 DOK5 RNF125 CGRRF1 PTGS2 DPYD SPATS2L STATH MMP11 NR1D2 TRMT2B HSD11B2 NRN1 NAB1 FGF13 RDX IL1RAP ZMYND11
MSX1 ASPH TREM1 CDK12 PRKCA DRC9 GAD1 STK10 ACTG2 IRF1 SNX7 IFI16 HACD3 DDX21 TGIF2 IMPDH2 TMEM100 CTSC MYO1B LGALS3BP ENPEP ANGPT2 CIAPIN1 LRP12 RANBP9
TGFBR2 CASK OGT EIF1 SMAD5 KHDRBS3 ACTB MATR3 TUSC3 TUBB2B YAF2 KRT23 CXCR4 RGS16 NCK1 KARS1 SLC30A1 GLE1 TAB2 ST8SIA1 ZNF529 DCAF16 MEN1 STOM CA2
NOLC1 UBE2B PLK1 NFYA PIGP FUBP1 HSPD1 NCALD PSMA7 FMR1 ACLY ATP2A2 GJC1 ITGA2 PLLP TPM4 SLC22A4 EIF3H C8orf33 SNHG32 CYB5R4 TRAM1 RNFT1 MYBPC1 CHN2
OLFML2A MX1 CRABP1 SGCG CLEC2B TFDP1 CPNE1 MAFB UBFD1 PRR4 TNFRSF10B MIS12 THBS1 PABPC3 ISG15 MAN2A1 CAB39 PDGFD RELB B3GNT2 OPHN1 PNO1 PPT1 SDHD

Decreased expression (248):
MAP7, FIS1, JCHAIN, HOPX, ALDH2, RPS4Y1, DNAJA3, S100A12, PRKCZ, ALDH1A1, HMGCS1, PTGIS, CD9, HBB, UCHL1, OLFM4, TSPO, WASHC4, RXRA, AUTS2, GAL, FTH1, RAPSN, DIPK1A, EIF1AY,
COMP, S100A8, TPSAB1, MYO6, BLNK, PON3, TST, CYB5A, SFRP4, PLA1A, NADK, ANXA4, P3H2, CLC, ITGBL1, HTATIP2, WDR13, ALDH3A2, DDAH1, LDOC1, DAPK1, IGFBP3, KIAA0930, DPYSL3, NNMT,
CRYM, CHI3L1, MTCL1, COL4A3, PPP1R3C, AEBP1, AKR7A2, PFKM, CEACAM5, RBM47, LOXL1, IMPA2, ACTN1, POU2AF1, MICAL2, AZGP1, CTBP2, TCF4, RHOB, RNASE1, GUCY1A1, RNF43, PLBD1, ACSL1, MALL,
BMP4, QDPR, ZSCAN18, TPD52L1, CTNND1, CLU, CLIP3, MLPH, BIN1, ZNHIT1, SERPINI1, GNA11, AK1, LTBP2, ANXA13, GSTP1, APOD, NOTCH2, PRUNE2, FKBP11, LTF, ELN, PLAAT3, PDGFRA, SLIT2,
ACSM3, VCP, EMP3, PON2, SNCA, IPO13, ME1, SLC6A8, HBD, MAGED1, VNN1, CDC34, SERPINE2, ECHDC3, MZB1, TIMP1, F12, PRSS3, DEGS1, ENPP2, TMEM158, DSTN, TRAPPC6A, BAD, DGKZ,
FPR1, POLR2I, LCN2, G6PD, SPINT2, TUBA1A, CCR2, TMEM147, APMAP, ACADVL, KIF5B, ABL1, ABCC4, PDZK1IP1, ETNK1, MYLK, DACH1, TRIM28, RAB40B, FCER1A, NRGN, MPST, RHOD, RABAC1, STK26,
GPI, CTSL, GSTA4, GREM1, PLD3, TRAPPC3, MBL2, EXT1, CTSH, GPX3, PEPD, CCL19, SERPINB5, ESRP2, PDLIM7, KLK5, USP48, CUX1, GNPTAB, CD52, NMT2, DVL1, PCCB, NUDT11, FGFR1,
MYB, CSF2RB, SPINK1, CEACAM6, NACC2, ANXA3, CCN5, TLE4, ALDH3A1, SIDT2, SDF4, MAPKAPK2, NFATC3, GZMB, NBL1, RCC1L, COL16A1, PHACTR2, DNM2, PRODH, HEPH, CLDN4, ADSL, BSCL2, PRR15L,
PNPLA6, FAAH, ITGA8, SLC3A1, ARF5, TNFRSF17, GLB1L2, FEZ1, TNFAIP8, CLIC3, PBXIP1, PRG2, MRPS12, TACC2, LGALS4, RUFY3, DPM3, SLC2A6, SORBS2, AKR1A1, AXL, BBLN, CYP1B1, GSTA1, BCL7B,
SPON2, DSC1, NLRP2, DCN, RRAGA, GNB2, FBLN5, RIPK4, GNB1, CD320, APLP1, UBE2S, MELK, CAPG, STK38, NCF1C, NXN, ATP5MF, PHYH, EREG, LGR4, IL20RA, GRHL2

Link: https://ncbi.nlm.nih.gov/gene/26353
